Set: LJP006 MCF7 3H-torin-1-0.12
Species: Homo sapiens
Database: Enrichr library LINCS L1000 Chem Pert
Set type: genes differentially expressed after treatment with a drug or compound
Resource: https://clue.io/

Up-regulated or higher (37):
VCAN, CKB, SFRP1, NOTCH2NLA, TAX1BP1, CDH2, HLA-DPA1, MAMLD1, ABCC5, LAMB1, PEG10, TNFSF10, TXNIP, HLA-DQA1, MATN2, H1-0, RASGRP1, ATP11B, HLA-B, CA12, SLC2A3, KDM3A, CCND2, SERPINE2, ABCA1,
MOK, CCNG2, BNC2, IL6, SERPINA5, FBN2, IGHM, LGR4, CBLB, RBPMS, EGR1, THBS1

Down-regulated or lower (38):
GRWD1, CP, SLC7A11, C6orf62, NTRK2, S100A8, FABP5, LYPLA1, EREG, CLU, YTHDF1, CEBPA, KIF5C, LTF, CEACAM5, GPX2, TRIM29, SCARB2, KRT23, AREG, ATP9A, CAV1, GLIPR1, TFRC, HSPH1,
TFAP2B, CAPN1, MREG, S100P, TMC5, ID1, ACTG2, CD36, RRS1, CORO1C, DUSP3, TSPAN8, TPM4
